BRD-K36363294_I-BET151_PC3_24_h_3.33_um
Homo sapiens, Harmonizome dataset LINCS L1000 CMAP Signatures of Differentially Expressed Genes for Small Molecules

Set type: small molecule perturbation
Association: gene-small molecule associations by differential expression of gene following small molecule perturbation
Measurement: gene expression by L1000 assay

Increased expression (146):
1060P11.3 ACKR3 ALDOA ALDOC ASMTL ATF3 ATP2B1 ATP6V0E1 BAMBI BLNK C14orf132 CA2 CARMIL1 CAV2 CCDC85B CCDC92 CCN2 CDKN1A CDKN1C CIRBP CITED2 COL4A3 CORO1C COX7A1 CREG1
CRISPLD2 CTNNA1 CXCL13 CYFIP2 DAPK1 DDAH1 DDX3X DNAJC6 DRAP1 DST DUSP1 DUSP10 DUSP14 DUSP5 DUSP6 ENAH ENPP4 ESYT1 EZR FADS3 FAM50A FOLR1 FOSB FOSL2 FTH1
GADD45B GDF15 GDPD5 GHR GJA1 GPX1 GREM1 GRN GRWD1 GSTM3 H1-2 H2AC6 H2BC12 H2BC12L H2BC21 H2BC5 H2BC7 H3C10 H4C8 HEPH HIP1R HLA-DQA1 IFI27 IFI6 INSR
JUND KIAA0513 KIF2C LONP2 LRP4 MACF1 MAGEB2 MALT1 MARCKSL1 MEF2C MMP1 MMP3 MYO1B MYO6 NEBL NPTX2 NPY NR4A2 NR4A3 NXN ORMDL2 PALLD PAPSS2 PBX3 PCDH9
PDLIM5 PEG3 PFKFB3 PIK3R1 PLCB4 PLK2 PNKP PRKAR2B PRKCZ PROM1 PTPRD RAPGEF2 REEP1 RGS1 RGS2 RHOB RSRP1 SAT1 SDC2 SECISBP2L SEMA6A SF1 SIK1 SLC19A2 SLC25A4
SLC25A6 SLC6A8 SPATA2L SRSF11 STAT1 STX12 STXBP1 TAF10 THBS1 TM7SF2 TMSB15A TNNT1 TPD52L1 TSC22D2 TUFT1 USP9X VCL WASHC4 WIPI1 ZBTB35 ZFP36

Decreased expression (187):
JADE2, MLLT11, SMAGP, ALOX5AP, COPS7A, FST, THBS2, BPIFA1, KIF14, HOXB2, MCM6, PSME2, IGL, CSTA, COL6A2, S100A6, PIP, PDGFRL, SERPINF1, LMO4, TPSB2, COL1A1, JCHAIN, SPARC, RAB25,
CXCL14, TNFRSF1A, ADGRG1, C1S, KRT19, CLEC2B, VCAN, GATM, LOXL1, CDCA3, SUV39H1, IGF2BP3, ALDH1A3, PDAP1, DHRS3, CHEK1, TNFAIP6, TRD, MCM3, LEF1, TAGLN2, NREP, HMGCS1, S100A4, FGFBP1,
COL3A1, ITGAE, TRDV3, IFI16, TPBG, LAMA3, ZNF22, MRC2, FABP5, PYCR1, GLUL, ICAM3, KLK11, VGLL4, PSMB8, KCNJ15, IGLJ3, RAD23B, MDK, HOPX, COL4A2, POLE2, IGFBP6, PDGFD, NES,
AKR1C3, INAVA, MGP, KRT14, STMN1, ZFP36L1, ESR1, NMI, SCNN1A, NMU, CILP, LOX, SKP2, DPYD, IGLL3P, SERPINE2, S100A2, AQP1, CA12, ID3, CCND2, HSPB1, CALML3, TMEM176A, ALDH3A1,
TPSAB1, ANP32A, AQP3, GINS1, CFI, ZHX2, COL1A2, GGH, GYPC, SORL1, LRRC17, C1R, RAD51AP1, SPARCL1, TM4SF1, SERPINA1, TRBC1, C3, CDK4, PLBD1, PCLAF, IGHM, SLC1A3, GUSBP11, NIBAN1,
SPINK5, IGFBP7, COL6A1, IL1B, PDIA3, GGCT, CRYBG1, ITM2A, MELK, IGHD, TRIM14, TACSTD2, MMP14, MPZL2, PLTP, NDC80, MAPK13, TFPI, ANXA1, NET1, POSTN, EPCAM, KRT5, TMEM176B, TAF9,
KRT15, NRP1, TYRP1, PCOLCE, KLK10, TOP2A, A2M, MCM5, MCM2, COL4A1, CRABP2, IGFBP3, ASPM, LMNB1, LGALS3BP, DPYSL3, SORBS3, FOXM1, GALNT12, IL1RN, GPR171, TF, ANPEP, NUCKS1, NT5E,
TMEM97, LPAR1, SFRP1, ANP32E, PDLIM1, HMGA2, HIRA, IGLL1, SLC2A10, FABP7, PLAAT4, ARHGDIB
